SOCS2
Homo sapiens, Harmonizome dataset CM4AI KOLF21J CRISPRi Gene Perturbation Atlas

suppressor of cytokine signaling 2. This gene encodes a member of the suppressor of cytokine signaling (SOCS) family. SOCS family members are cytokine-inducible negative regulators of cytokine receptor signaling via the Janus kinase/signal transducer and activation of transcription pathway (the JAK/STAT pathway). SOCS family proteins interact with major molecules of signaling complexes to block further signal transduction, in part, by proteasomal depletion of receptors or signal-transducing proteins via ubiquitination. The expression of this gene can be induced by a subset of cytokines, including erythropoietin, GM-CSF, IL10, interferon (IFN)-gamma and by cytokine receptors such as growth horomone receptor. The protein encoded by this gene interacts with the cytoplasmic domain of insulin-like growth factor-1 receptor (IGF1R) and is thought to be involved in the regulation of IGF1R mediated cell signaling. This gene has pseudogenes on chromosomes 20 and 22. Alternative splicing results in multiple transcript variants. [provided by RefSeq, Jul 2012] (NCBI Entrez Gene Database, 8835)

Set type: gene perturbation
Association: gene-gene perturbation associations by differential expression of gene A following perturbation of gene B
Measurement: gene expression by RNA-seq

Increased expression (198):
TSSK4, MIIP, ADGRG4, MAP7D1, PGBDF, UNC13C, IL5RA, C8orf48, TMEM100, CORT, CD163, CD209, SPINK6, GJA4, XPNPEP2, CFAP74, INHBB, GOT1L1, CDH5, USP26, SCGN, IL22RA1, HBA1, LILRB3, BMP5,
LGALS4, SULT6B1, GALR3, TMC2, SP5, SLC22A9, HES2, TMEM132C, BIRC2, CBY3, MS4A15, FOLR3, TLX2, FABP2, TAL2, ANKRD34A, TRPV5, PRAMEF20, C2orf80, OR1L6, SENP7, SPMAP2L, CIROP, ANKRD40CL, SELENOP,
TMEM275, SQOR, ROPN1L, POM121L2, TMIGD1, LOC124900192, DNAI3, H2BW2, H3-7, CIMIP2B, SPMIP10, DRC9, CIMIP2C, CIMIP7, WASL-DT, CFAP97D2, SPAAR, C20orf204, APOBEC3A, IQCF1, TBX3, APOBEC4, MIA, PRADC1, PANX3,
OAS1, LIPC, IZUMO4, PRKAG3, TBX5, MYOC, PIWIL1, SELL, ABCA9, MLANA, PCDHGC4, GDF6, FMR1NB, VCX3B, TACR2, CLDN23, P2RY6, KRTAP5-9, CLIC2, NPHS2, CKS2, HUS1B, C22orf42, KCNN4, COL17A1,
NFATC2, P2RX1, GML, PRM1, TBC1D10C, MRLN, RAD21L1, EXTL1, HSD17B13, SYNE3, CTAGE4, KRT222, KAZALD1, TEX12, FAM135B, RAB6C, GPR142, SPATA19, DKK1, FKBP1C, SMPD3, RAD9B, SLC36A3, GSC2, HMGB4,
CD27, MUC7, GFRAL, AGAP2, DMRT1, ZIM2, PLCD4, PSG9, PSG8, ITGA8, EBF2, FOXG1, ACSM2B, FOXO1, TYR, TAS2R46, TGM2, ADRA1B, WDFY4, PSMA8, FADS6, RNF222, URGCP, MYOZ2, NLRP9,
IFITM10, AKR1B15, LKAAEAR1, ASCL1, ISL1, ASCL2, IRX1, RPA4, FBXO39, MORC1, SMIM22, CLPS, RERGL, OCRL, SLC6A6, SPACA7, TRPC7, VPS13B, MR1, ADGRL4, CLDN10, SMKR1, PTGS1, FAM186B, TSGA10IP,
EYA4, GNG3, TMEM158, PACRGL, DNAJC27, SQSTM1, CPVL, IGSF9, FAM120C, DAZL, TMEM91, GTF3C4, NCOA5, NBN, PDE11A, FAM161A, RNPC3, GRIP2, TMEM126A, MOB4, SPAG1, LRP8, SYDE1

Decreased expression (99):
- INSYN1 (inhibitory synaptic factor 1)
- BMP8B (bone morphogenetic protein 8b)
- EP300 (EP300 lysine acetyltransferase)
- SLC25A20 (solute carrier family 25 member 20)
- NLRP10 (NLR family pyrin domain containing 10)
- CCT6B (chaperonin containing TCP1 subunit 6B)
- MOGAT3 (monoacylglycerol O-acyltransferase 3)
- CRX (cone-rod homeobox)
- TFRC (transferrin receptor)
- CARM1 (coactivator associated arginine methyltransferase 1)
- NMNAT1 (nicotinamide nucleotide adenylyltransferase 1)
- MMP21 (matrix metallopeptidase 21)
- TAS2R19 (taste 2 receptor member 19)
- MYO1H (myosin IH)
- ETV2 (ETS variant transcription factor 2)
- SMCO3 (single-pass membrane protein with coiled-coil domains 3)
- NLRP7 (NLR family pyrin domain containing 7)
- OSGIN1 (oxidative stress induced growth inhibitor 1)
- HEATR9 (HEAT repeat containing 9)
- SLC66A1 (solute carrier family 66 member 1)
- DUSP9 (dual specificity phosphatase 9)
- RSPH4A (radial spoke head component 4A)
- ARHGAP10 (Rho GTPase activating protein 10)
- EID2 (EP300 interacting inhibitor of differentiation 2)
- TEK (TEK receptor tyrosine kinase)
- HEMK1 (HemK methyltransferase 1, mitochondrial release factors N(5)-glutamine)
- ZFP28 (ZFP28 zinc finger protein)
- PRB2 (proline rich protein BstNI subfamily 2)
- TMEM229B (transmembrane protein 229B)
- ZNF90 (zinc finger protein 90)
- HRH1 (histamine receptor H1)
- GOLGA2 (golgin A2)
- MMS22L (MMS22 like, DNA repair protein)
- ALK (ALK receptor tyrosine kinase)
- SLC6A3 (solute carrier family 6 member 3)
- PXDN (peroxidasin)
- POU5F2 (POU domain class 5, transcription factor 2)
- SUN1 (Sad1 and UNC84 domain containing 1)
- NUTM1 (NUT midline carcinoma family member 1)
- SDF2L1 (stromal cell derived factor 2 like 1)
- MRAP (melanocortin 2 receptor accessory protein)
- SNCB (synuclein beta)
- MOG (myelin oligodendrocyte glycoprotein)
- USP14 (ubiquitin specific peptidase 14)
- ENTPD3 (ectonucleoside triphosphate diphosphohydrolase 3)
- ARL9 (ARF like GTPase 9)
- ZC3H12D (zinc finger CCCH-type containing 12D)
- LRRK2 (leucine rich repeat kinase 2)
- S100A13 (S100 calcium binding protein A13)
- CFP (complement factor properdin)
- CCDC78 (coiled-coil domain containing 78)
- APOBEC2 (apolipoprotein B mRNA editing enzyme catalytic subunit 2)
- IRF2BP1 (interferon regulatory factor 2 binding protein 1)
- FOXP3 (forkhead box P3)
- NSUN3 (NOP2/Sun RNA methyltransferase 3)
- ADAM20 (ADAM metallopeptidase domain 20)
- GTF3C5 (general transcription factor IIIC subunit 5)
- LRSAM1 (leucine rich repeat and sterile alpha motif containing 1)
- KCNG3 (potassium voltage-gated channel modifier subfamily G member 3)
- PRPF6 (pre-mRNA processing factor 6)
- F13A1 (coagulation factor XIII A chain)
- DIAPH3 (diaphanous related formin 3)
- NES (nestin)
- CYTH2 (cytohesin 2)
- PSMD14 (proteasome 26S subunit, non-ATPase 14)
- MAGIX (MAGI family member, X-linked)
- DMAC2L (distal membrane arm assembly component 2 like)
- ZNF654 (zinc finger protein 654)
- LARS1 (leucyl-tRNA synthetase 1)
- GNAO1 (G protein subunit alpha o1)
- STX18 (syntaxin 18)
- TMEM163 (transmembrane protein 163)
- ST7 (suppression of tumorigenicity 7)
- TMEM132B (transmembrane protein 132B)
- KHDRBS2 (KH RNA binding domain containing, signal transduction associated 2)
- NEFL (neurofilament light chain)
- TASOR2 (transcription activation suppressor family member 2)
- DNAL1 (dynein axonemal light chain 1)
- ITPRID2 (ITPR interacting domain containing 2)
- C12orf56 (chromosome 12 open reading frame 56)
- ESRP1 (epithelial splicing regulatory protein 1)
- ZNF18 (zinc finger protein 18)
- TSPAN9 (tetraspanin 9)
- STPG2 (sperm tail PG-rich repeat containing 2)
- PRCC (proline rich mitotic checkpoint control factor)
- OXR1 (oxidation resistance 1)
- SMIM24 (small integral membrane protein 24)
- IFNAR1 (interferon alpha and beta receptor subunit 1)
- RPL21 (ribosomal protein L21)
- VGLL4 (vestigial like family member 4)
- COG3 (component of oligomeric golgi complex 3)
- GBF1 (golgi brefeldin A resistant guanine nucleotide exchange factor 1)
- TUG1 (taurine up-regulated 1)
- CD48 (CD48 molecule)
- HCK (HCK proto-oncogene, Src family tyrosine kinase)
- ENTPD2 (ectonucleoside triphosphate diphosphohydrolase 2)
- DTNBP1 (dystrobrevin binding protein 1)
- MAMDC4 (MAM domain containing 4)
- NPY5R (neuropeptide Y receptor Y5)
